Increased/decreased drug resistance in HAP-1, Pimasertib (AS-703026) 19.9 µM
Homo sapiens, BioGRID ORCS

The authors screened for human ubiquitin pathway genes, including 629 E3 ubiquitin ligases and 56 deubiquitinating enzymes (DUBs), whose knockout led to increased resistance to the specified drug (positive log2fc) or increased sensitivity to the drug (negative log2fc).|Biological process: Signaling

Cells: HAP-1 (Chronic Myelogenous Leukemia Cell Line)
Setup: Drug Exposure, 8 Days, Pimasertib (AS-703026) 19.9 µM
Phenotype: response to chemicals
Library: CRISPRn (Hundley, 2021) (CRISPRn, knockout, Cas9)
Format: Pool, positive and negative selection
Genes scored: 697
Analysis: Log2 Fold Change (L2FC)
Hit criterion: Score.1 (Log2FC) <= -0.3 AND Score.2 (p-Value) <= 0.01 OR Score.1 (Log2FC) >= 0.3 AND Score.2 (p-Value) <= 0.01
Study: Hundley FV (2021), PMID 33539788

Hits (1):
- CUL2 (cullin 2): Log2FC 0.507
